Gene list: Lead(IV) Acetate-200 mg/kg in Saline-Rat-Liver-1d
Species: Rattus norvegicus
Database: Enrichr library DrugMatrix
Set type: genes differentially expressed in rat or human cells and tissues after a compound
Resource: https://ntp.niehs.nih.gov/drugmatrix/

Up-regulated or higher (321):
Aadac, Abcb11, Abhd14b, Acaa2, Acad8, Acadm, Acadvl, Acsl4, Acsm2, Adamtsl4, Adi1, Agxt2, Ahcy, Akr1c14, Akr1d1, Akr7a3, Ankrd13c, Anpep, Apcs, Apoa2, Apoa5, Araf, Arf4, Asgr1, Atp1b1,
Atp5f1d, Atp5mc1, Atp5mc3, Atp5pb, Atp6ap2, Atp6v0b, Atp6v1c1, Baat, Babam2, Bmal1, Bsg, Btf3, Bzw1, C1qa, C1qc, C5h1orf210, C5h1orf50, Ca3, Ca5a, Ccl6, Cd14, Cd63, Cdc42, Cdc50a, Cdh1,
Cdo1, Cela1, Cept1, Ces1c, CES5, Chkb, Chmp5, Churc1, Cisd1, Clk4, Clp1, Clpx, Cmbl, Cnppd1, Cops9, Cox14, Cp, Cpne3, Cpt1a, Creg1, Crym, Csde1, Cstb, Cth, Cxcl1,
Cxxc5, Cyb5a, Cyp2c22, Cyp2c6, Cyp2e1, Cyp3a18, Cyp3a23-3a1, Dcxr, Ddc, Decr1, Degs1, Dhrs1, Dhtkd1, Dio1, Dnaja2, Dpys, Dram2, Dusp7, Ei24, Eif5, Emc3, Enpp2, Erlin1, Ethe1, Fabp7,
Fam120a, Fbxo9, Fech, Fmo1, Fmo5, Ftcd, Fth1, Gadd45gip1, Gc, Gchfr, Gclm, Gda, Gdi2, Gjb1, Glyatl2, Gnmt, Golga7, Grhpr, Grpel1, Gsr, Gsta2, Gsta3, Gstt3, Guk1, Hadh,
Hadhb, Hao2, Hbp1, Hexa, Hoga1, Hp, Hpn, HSD3B, Hspa8, Hspe1, Htra1, Ibsp, Id3, Idi1, Igfbp2, Immt, Imp3, Inmt, Insig2, Irf2bpl, Itih3, Itih4, Itpa, Ivns1abp, Kansl1l,
Kiaa1191, Klf9, Pnp, Kynu, Lamp1, Lamtor2, LOC120101643, LOC679725, Lrp11, Lurap1l, Lypla2, Macrod1, Macroh2a1, Maf, Maob, Marchf6, Mat1a, Mbl1, Mdfic, Mpc1, Mpst, Mrpl16, Mrpl17, Mrpl43, Mrpl9,
Mrps25, Mrps7, Msrb1, Mtarc1, Mtarc2, Ncln, Ndufa5, Nedd4l, Nedd8, Nfe2l2, Nipsnap1, Nipsnap3a, Nit2, Nlgn2, Npc2, Npm1, Nr1i2, Nubp1, Osbpl9, Osgin1, Pbld1, Pcca, Pccb, Pdia5, Pecr,
Pef1, Pemt, Pfdn1, Pfdn5, Pgrmc1, Phb2, Pigr, Pigu, Pkdcc, Plbd2, Plg, Plpbp, Plpp3, Pnpla2, Pnrc2, Pold4, Pole4, Polg2, Pop5, Popdc2, Ppa1, Ppp1ca, Ppp1cb, Ppp2r1b, Prdx4,
Proc, Prps1, Psma1, Psma6, Psmb7, Psmd3, Psme1, Psme4, Pxmp4, Rab11a, Rack1, Rarres2, Rbis, Rbp1, Rdh16, Retsat, RGD1564906, Rmnd5a, Rnd2, Rnf139, Rnf5, Rpl10, Rpl12, Rpl39, Rps20,
S100a16, S100b, Sar1b, Sc5d, Scp2, Sec11a, Selenbp1, Selenof, Selenoi, Selenow, Serpina10, Serpina11, Serpina3c, Serpind1, Sert1, Sft2d1, Shmt2, Slc10a1, Slc25a33, Slc2a2, Slc40a1, Slc6a13, Smad5, Smagp, Snx3,
Sorbs2, Sparcl1, Spp2, Stradb, Sub1, Sult1e1, Tacr1, Tarbp2, Tcp1, Tfam, Timcc, Timm10, Timm13, Timm23, Timm8a1, Tjp1, Tmed7, Tmem14c, Tmem176a, Tmem205, Tmem223, Tmem256, Tmt1a, Tnf, Tns1,
Tpp1, Tprg1l, Trir, Ttc1, Txn1, Txndc15, Tyrobp, Ube2b, Ubl3, Ugdh, UGT1A6, Ugt2b15, Vdac2, Vdac3, Vegfa, Vps25, Wdr12, Yipf1, Zfand6, Zfp133, Zfyve21

Down-regulated or lower (279):
RGD1309362, Fabp1, Rps8, St3gal6, Sult2a1, Atp5po, Sdhb, Tmbim6, Eef1b2, Ndufb5, Srd5a1, Fbxw5, Etfb, Rps10, Tsc22d1, Arg1, Fuca1, Fads2, Tspan12, Map2k5, Ndufv2, Adra2b, Cyp7a1, Bach1, Hmgcs1,
Gpalpp1, Mrps16, Aqp5, Rnf10, Ldha, Hal, Mrpl30, Gclc, Aadat, Nrep, Rnf19a, Mst1, Hsd17b10, Samm50, Akr1a1, Psmd6, Ceacam1, Pabir1, Nr1h3, Rpsa, Tubb4b, Apoe, Abcc6, G6pc1, Cpb2,
RT1-Da, Xpo7, Pon1, Cyp1a2, Cxcl12, Cops6, Acly, Cfi, Comt, Shfl, Inhbe, Gbe1, Vkorc1, Azgp1, Ndufb10, Myh9, Tm9sf1, Rps19, Hmgn1, Wsb2, Rpl32, Hsbp1, Tln2, Eif3h, Wdr83os,
Pc, Perp, Gdf15, Akap4, Naxd, Alb, Pck1, Copa, Fasn, Cmtr1, Slpi, Lipc, Spcs3, Ciao2a, Glul, Lhpp, Eci3, Upb1, Prodh2, Cavin3, Depp1, Cd302, Gmppa, Otc, Ndufaf8,
Srsf5, Apoc1, P4hb, G0s2, Fgb, Nsdhl, Msmo1, Kmo, Cdip1, Stmn1, Bkgd, Ephx1, Secisbp2l, Jun, RGD1561181, Sumo3, Slc22a18, Echs1, Uso1, Stac3, Oaf, RGD1565157, Psmb2, Acta2, Rbm8a,
Herpud1, Rps5, Sod1, Cyp2f4, C7h8orf82, Hsd17b2, Acadl, Adh1c, Tst, Slc25a10, Pdia4, Atp5f1a, Fah, Hmga2, Pklr, Rnls, Cox19, Sult1a1, Cuta, Tsku, Plbd1, Cyp2a2, Copb2, Reln, Rpl23,
Acsl1, Icam1, Hspa5, Uqcc2, Isca2, Park7, Vtn, Nomo1, Me1, Tspan31, Cd74, Prdx1, Sds, Urah, Hspb3, Tnfaip1, Prdx2, Rnf130, Slc27a2, Ybx1, Rrbp1, Cox7b, Tmed2, Ehhadh, Cyp4f6,
Rnase4, Psmb3, Acox2, Sdc2, Pgap6, Pitpnb, Ldhal1, Ptgr1, Arhgef28, Pxmp2, Tat, Alas2, Mrfap1, Tpt1, Pts, Mrpl27, Kdelr2, Rpl10a, Uox, Uqcrc2, Rps6, Acat1, Atp5f1c, Peli1, Agt,
Rpl6, Ppp1r3c, Mgat2, Yipf5, Serpina3m, Unc5a, Fetub, Rbm10, Fbp1, Acss2, Stard10, Sparc, Manf, Marveld1, Cideb, Apoa1, Rpl29, Rab38, Rnaset2, C4bpb, Tpsb2, Slc25a25, Adtrp, Mrps18b, Orm1,
Amfr, Tmcc2, Ndufb7, Os9, Bud31, C9, Slco2b1, Rps3a, Rraga, Fst, Vps29, Tmem150a, Ang, Ndufa3, Atp5mc2, Pah, Nit1, Napa, Rrp7a, Canx, Uqcrh, Dgat2, Rps11, C3, Sdf2l1,
Faap24, Glod5, Acads, Ccdc47, Aif1, Pdia3, Swi5, Ephx2, Cebpa, Papss2, Dusp2, Tmed9, Rida, Gnb1, Rps15, Kcna2, Hrg, Reep6, Bckdhb, Mocs1, Mif, Wfdc2, Fahd2a, Prph, Smap2,
Rdh7, Ugp2, Prkd3, Nr1h4
